# BRD-K30937829

Organism: Homo sapiens
Source: Harmonizome dataset LINCS L1000 CMAP Chemical Perturbation Consensus Signatures
Set type: small molecule perturbation
Association: gene-small molecule associations by differential expression of gene following small molecule perturbation
Measurement: gene expression by L1000 assay

Increased expression (296):
POLR2E, SARS2, AARSD1, SFMBT1, MYO15A, MEST, GNAO1, PARL, TINF2, KIF5C, ZBTB48, VSNL1, JMJD7, EIF2B5, VAPB, COG4, DKK3, TBCB, ATP2B2, RANBP3, MUC6, GABRA1, SLC12A5, LIG1, NIT1,
ZNF804A, ASH2L, ARHGAP44, RFC2, MMP14, MDFI, CYP2C18, GFUS, BCL2L2, RASAL1, OGFR, CHMP6, CYBC1, ZNF146, GPX1, CSK, SLC1A2, ZKSCAN7, E2F4, TCEAL2, MAPK11, RECQL5, PTAFR, UBIAD1, RGCC,
PNLIPRP1, GPRIN2, EFNA3, DUS2, SLC7A4, MTG1, EPS8L2, STOML1, DOHH, SNCB, RNPEPL1, FUT3, SNX10, PTGES2, LRFN3, BCS1L, SLC2A11, RPS6KA4, NETO2, DTX2, PPP6R2, GET1, ATAT1, PATZ1, TRPV6,
B4GALT7, MSL1, PIGB, CLUHP3, VPREB3, SFI1, ARF5, INA, NFYC, FDXR, UMPS, S100G, NT5C, CCS, SIRT6, THAP3, MIS18A, SIRPA, KRT36, FXYD2, LILRA3, SMARCB1, ACR, DOK2, ACTR1B,
ABCB8, IFNGR2, ABR, RASL12, TMED3, PKP3, VARS1, SPRR2B, PITX1, PNKP, NXPH3, CBLC, RANGAP1, LPP, MAGEL2, GABBR1, RRM1, TOP6BL, SERPINB2, GPATCH1, POLM, MGAT1, ZNHIT2, KCNE2, FKBP4,
MYO5A, SCMH1, IL1RN, FUT6, FAAP100, ZNF76, BSN, MZT2A, SLC8A2, GTF2H4, ZNF33B, NINJ1, HSPBP1, CCK, PCDHA3, EVA1B, TOLLIP, ERBB4, AP1G2, ARHGEF10L, ZNF507, PIEZO1, NOTCH1, SLC6A11, SMARCE1,
RAB6B, LSR, TGM1, CCND1, ARMC6, PYCR3, HRAS, MRPS27, BAIAP3, PCSK6, PVR, MACROH2A2, MAPKAPK3, EPHA1, TOX4, GLI3, NOTCH4, FASTKD4, SETDB1, CCDC134, TMED9, MYO19, UNC93B1, PPCDC, PCDHB6,
DLK2, SNRPA, PPP1R17, RUSC2, B4GALT2, DDX56, C1orf216, LIPF, GPR162, TIMM13, ATAD3A, RNF126, IL10RB, MT1E, EDN2, MCRS1, ATPAF2, TSSC4, KLF6, PLEKHO1, CPN1, THOP1, FBL, TSPAN32, SCARB1,
PPAN, HGH1, SLC22A17, CHCHD2, CNTNAP1, PAFAH1B3, DAXX, RNF31, RAB3A, MYBPC3, PSMB5, PCDH7, TRAPPC14, C1QTNF3, ARHGDIG, RBM42, SCEL, FBXL6, BARX2, CD83, TGS1, FAM32A, TOMM40, CYP4F11, TAGLN3,
LRRC61, RRP1, TBC1D22A, WARS2, CAMK2G, ATRNL1, TNNT1, SPRR1B, ARHGEF4, CIB2, PADI1, OPLAH, AAAS, CYP21A2, DZANK1, ARHGEF1, BMP3, TMED1, ORAI2, SPTBN2, PGAP4, TEDC2, ZSCAN31, GNL3, ZNF787,
ARL6IP4, PCIF1, CYFIP2, NIPSNAP1, PAK4, USP13, SLC13A4, CRTC1, ABCA6, RPP38, GJB5, IRF5, DGKG, MBD3, KCNN2, COA7, KCNJ6, CAMTA1, EVPL, TNF, CNTRL, THOC5, PDS5B, IER3, KRT6A,
TFF2, ZNF35, COX10, AP4M1, IGFLR1, ARHGEF17, FRY, TELO2, CGREF1, ZNF185, FXYD3, TJAP1, CDK14, MRPL58, RARRES2, SLC25A22, GPS1, LSM6, YJU2, PTPN7, NLE1

Decreased expression (230):
AREL1, TSPAN3, CDC14A, MBD1, POLR2B, SMG7, PAQR3, CEMIP2, ICAM4, MTM1, ATG2B, RUNX2, PPP4R2, ITGAV, MYCT1, PRKCQ, OGT, USP32, SULT1A2, CHML, EPRS1, CBLL1, WDR48, MAP4K3, STK17A,
PIGG, HNRNPA3P1, PARM1, PGM3, RBBP7, ACSS3, SNX19, SMIM7, ZNF550, ACAD8, LGALS3, CEP85, SLC12A1, YOD1, PAIP1, GYPE, SYNCRIP, PDK1, COLGALT2, SCARB2, GYPA, ATG4A, STAT1, PTPN4, ZKSCAN8,
SEC31A, BCAS3, TOMM70, LIFR, HS3ST3A1, PPM1B, PIP5K1B, SPAG9, PTP4A2, F2RL3, APAF1, ATG16L1, TEK, EFNB2, PRPF3, KCNJ14, BTC, SH3BP5, VCL, MAF, SLAMF1, RPS6KA3, MMP2, CHN1, GAPVD1,
UBE2K, WAPL, MAFK, LPIN1, RPL23AP32, NPR3, FBLN5, GPATCH2L, MOSPD1, KDELR2, GHR, C9orf78, SAP30L, VLDLR, CUL3, CMKLR2, CSN2, VPS13A, SMURF2, YTHDF1, CD47, PSMD12, DPP4, CHD1, CSN3,
TCTN3, SNX29, KPNA5, FYN, ARHGAP26, IL2RG, CASP6, EOLA1, HSF2, RPS6KA2, MECP2, EGF, THOC2, HGF, ADD1, MINDY3, SRPRA, SGMS1, RHCE, FAM13A, GNRH1, ZNF471, ACSL5, GABRG3, SCARF1,
ANKHD1, USP7, BBX, EOLA2, AGO3, USP6NL, CCDC6, RBBP6, RCAN1, PARD6B, TCIM, BAG5, SLC35A3, ZNF157, EXOSC1, ZBTB11, SLC30A1, CDC50A, MACO1, PIKFYVE, DGKE, SLC7A2, SMAD9, GAD1, SH3YL1,
GLRX2, KRT38, HIPK3, ATP7A, INTS12, PRLR, TAS2R9, CCZ1B, TGFBR1, FBXW11, RHD, AGTPBP1, UMOD, LAGE3, UXS1, GNE, ARHGEF7, AGO2, ITGA9, GRIK4, SMC1A, ENDOD1, NXPE3, PPM1A, DIS3,
CAPN7, IL18R1, SMC5, PSMC2, ACTN3, HERC4, PRKX, FUBP3, PAPSS1, CENPC, SLC12A3, CCDC186, CDK17, CYSLTR1, FGF1, IDS, HMGN5, MBIP, ANKRD1, HCRTR1, HEXB, NOAZFP, RSRP1, CISD1, PTPN21,
MYH1, DNAJB14, UBR7, ATAD5, SPTLC2, PRKN, SECISBP2, BMP6, PCYT1B, KLHL20, METAP1, IFI44L, STAB2, SCN9A, H2AZ1, MFHAS1, TEAD1, GP2, NR2C2, PREPL, FASTKD5, SLC25A46, TATDN2, SLC35F5, ERP44,
STEEP1, RAP2A, DYRK3, MCCC2, CD34
